Organism: Homo sapiens
Source: Harmonizome dataset NIBR DRUG-seq U2OS MoA Box Gene Expression Profiles
Set type: drug perturbation
Association: gene-drug perturbation associations by differential expression of gene following drug perturbation
Measurement: gene expression by RNA-seq

Increased expression (60):
- RHOG (ras homolog family member G)
- KRT81 (keratin 81)
- TRMT112 (tRNA methyltransferase activator subunit 11-2)
- HMGA1 (high mobility group AT-hook 1)
- GAPDH (glyceraldehyde-3-phosphate dehydrogenase)
- IGFBP6 (insulin like growth factor binding protein 6)
- UBB (ubiquitin B)
- RPL18 (ribosomal protein L18)
- POLR2L (RNA polymerase II, I and III subunit L)
- BLVRB (biliverdin reductase B)
- SNX8 (sorting nexin 8)
- PHPT1 (phosphohistidine phosphatase 1)
- GSTP1 (glutathione S-transferase pi 1)
- KRT18 (keratin 18)
- SNRPB (small nuclear ribonucleoprotein polypeptides B and B1)
- CDC20 (cell division cycle 20)
- FAU (FAU ubiquitin like and ribosomal protein S30 fusion)
- NDUFB7 (NADH:ubiquinone oxidoreductase subunit B7)
- RACK1 (receptor for activated C kinase 1)
- NDUFA3 (NADH:ubiquinone oxidoreductase subunit A3)
- YDJC (YdjC chitooligosaccharide deacetylase homolog)
- TMEM258 (transmembrane protein 258)
- KRT8 (keratin 8)
- PKMYT1 (protein kinase, membrane associated tyrosine/threonine 1)
- S100A11 (S100 calcium binding protein A11)
- ECH1 (enoyl-CoA hydratase 1)
- APRT (adenine phosphoribosyltransferase)
- C19orf33 (chromosome 19 open reading frame 33)
- RPS5 (ribosomal protein S5)
- NDUFS8 (NADH:ubiquinone oxidoreductase core subunit S8)
- RPS15 (ribosomal protein S15)
- RUVBL2 (RuvB like AAA ATPase 2)
- MZT2A (mitotic spindle organizing protein 2A)
- S100A6 (S100 calcium binding protein A6)
- COX5B (cytochrome c oxidase subunit 5B)
- TUFM (Tu translation elongation factor, mitochondrial)
- NME1 (NME/NM23 nucleoside diphosphate kinase 1)
- RPS27 (ribosomal protein S27)
- NDUFB11 (NADH:ubiquinone oxidoreductase subunit B11)
- UQCC3 (ubiquinol-cytochrome c reductase complex assembly factor 3)
- MFSD2B (MFSD2 lysolipid transporter B, sphingolipid)
- BOP1 (BOP1 ribosomal biogenesis factor)
- ASL (argininosuccinate lyase)
- NDUFB9 (NADH:ubiquinone oxidoreductase subunit B9)
- UQCC2 (ubiquinol-cytochrome c reductase complex assembly factor 2)
- RPL8 (ribosomal protein L8)
- TIMP1 (TIMP metallopeptidase inhibitor 1)
- NAA10 (N-alpha-acetyltransferase 10, NatA catalytic subunit)
- NDUFS4 (NADH:ubiquinone oxidoreductase subunit S4)
- RPS9 (ribosomal protein S9)
- EIF5AL1 (eukaryotic translation initiation factor 5A like 1)
- TIMM10 (translocase of inner mitochondrial membrane 10)
- SSR4 (signal sequence receptor subunit 4)
- ELOB (elongin B)
- RPL37A (ribosomal protein L37a)
- TPM2 (tropomyosin 2)
- RPS19 (ribosomal protein S19)
- PPDPF (pancreatic progenitor cell differentiation and proliferation factor)
- MRPL14 (mitochondrial ribosomal protein L14)
- RPL36 (ribosomal protein L36)

Decreased expression (13):
- GLRX (glutaredoxin)
- MSMO1 (methylsterol monooxygenase 1)
- ARL2BP (ARF like GTPase 2 binding protein)
- RXYLT1 (ribitol xylosyltransferase 1)
- SERPINH1 (serpin family H member 1)
- RABGAP1 (RAB GTPase activating protein 1)
- SNAPIN (SNAP associated protein)
- PHLDB2 (pleckstrin homology like domain family B member 2)
- DKK3 (dickkopf Wnt signaling pathway inhibitor 3)
- ADAMTS12 (ADAM metallopeptidase with thrombospondin type 1 motif 12)
- CTNNA1 (catenin alpha 1)
- TOR1A (torsin family 1 member A)
- MRFAP1 (Morf4 family associated protein 1)

Gene set: BF-57-II91_1uM
Dose=1uM, (E)-3-[4-(3,5-Diisopropyl-2-propoxy-phenyl)-benzo[b]thiophen-2-yl]-but-2-enoic acid, Retinoid RXRalpha Antagonists targeting RXRA (Novartis, 10137940)
Link: https://pubchem.ncbi.nlm.nih.gov/compound/10137940
